Organism: Mus musculus
Source: Enrichr library HDSigDB Mouse 2021
Set type: gene signatures collected for Huntington's disease research
Resource: https://www.hdinhd.org/

Genes (931):
Pcdhgb7 Ahcyl1 Ephx2 Amer2 Gcsh Dock7 Sult6b1 Ovol1 Nqo1 Yap1 Plpp3 Veph1 Plxnb1 Gna14 Cbx2 Xpnpep3 Cimap1c Tshr Rhbg Cc2d2a Cth Ninl Rora Myorg Lrrc23
Dchs2 Zhx3 Gask1a Zmynd12 Ppp1r1b Tmem129 Asph Lgals6 Acsl3 Nphs1 Tubb2a Tmem170b F3 Vegfa Agt Tmem218 Kirrel2 Kctd15 Epx Slc25a18 Ppp1r3c Hpse2 Leng8 Phkg1 Ccnl2
Sh3pxd2b Dbx2 Olah Vnn1 Mt3 Sorcs2 Bbof1 Cadm1 Dnai1 Fgfr3 Glul Cry2 Cntfr Naaa Cat Arhgap5 Glt8d1 Xkrx Zic5 Npr2 Atp1a2 Emx2 Syne1 Gjb6 Egfr
Npas2 Slc26a5 Fars2 Rdh10 Bckdhb Appl2 Xrcc2 Phf21b Rorb Dpf3 Sctr Adcy2 Ccno Fbln1 Agpat5 Sp5 Slc35d1 Rsph14 Hhatl Fam228b Sybu Tbc1d19 Nrcam Caps2 Cybrd1
Slc2a4 Csdc2 Cpeb4 Ptn Hpdl Tmie Kif24 Tom1l1 Fat1 Lpin3 Mgst1 Scara3 Mir568 Wnk2 Nfatc4 Tomt Gpc4 Bcl2 Pou3f2 Msi1 Fam163a Dtx1 Sash1 Cdhr3 Gpt
Gstm5 Slc13a5 Ezr Aadat Msi2 Mks1 Acadm Acsm3 Sema4a Pde9a Son Fsip2 Tectb Glud1 Bdkrb2 Tril Atf7 Ntsr2 Prss56 Gstm2 Tmem82 Neil1 Acot11 Wnt7b Rgs22
Exd1 Pm20d1 Spon1 Slc12a4 Spef2 Raver2 Gpc2 Fam181a Btbd17 Pnisr Ptch2 Camkmt Rgs20 Bmp1 Id4 Tnik Armh1 Emx2os Intu Gan Rlbp1 Spata1 Evc Aqp7 Tst
Wdr38 Gfap Iqank1 Mfap3l Prex2 C4b Agfg2 Gm773 Mthfd1 Slc20a1 Ckap5 Mlc1 Moxd1 Chst10 Ddt Pex11a Aass Idh2 Klhdc7a Gckr Fgf2 Ptch1 Acot1 Slc27a1 Slc29a2
Cr2 Hspb8 Klkb1 Sdc4 Entpd2 Egfl6 Fabp7 Meis2 Sec14l2 Ttpa Tex12 Fut10 Dbt Pdp2 Pou3f4 Frem2 Slc26a6 Hs2st1 Tekt5 Sypl2 Sumf2 Wdr49 Hmgn3 Sycp2 Gli2
Nwd1 Gcnt4 Megf10 Map3k19 Mmut Malrd1 Pamr1 Ndrg2 Serhl Pxmp2 Mtmr11 Ift27 Recql5 Hgf Pmm1 Fads1 Mroh8 Malat1 Cspg5 Arl6ip6 Wbp2nl Pou2f1 Rnf182 Mroh6 Ptprf
Dhtkd1 Nadk2 Togaram2 Dag1 Sds Hadhb Bdh2 Fam107a Prxl2a Hrh1 Apoh Cbr3 Ctnna2 Ptprz1 Slc4a4 Abcd4 Dolk Rapgef3 Ttll6 Sox21 Ctdspl St3gal4 Greb1 Fam151a Aspg
Celsr1 Fmo4 Slc8b1 Tox Hopx Elf5 Nav2 Cbs Ttll4 Msmo1 Baalc Tmem47 Sox2 Nkx1-2 Mfge8 Impa2 Lrig1 Csgalnact1 Trpm3 Acox1 Gpr19 Slc30a10 Inhbb Foxn4 Crb2
Bmp7 Impa1 Ppargc1a Sdsl Dok7 Gpc5 Echdc3 Traf3ip2 Phex Prkag3 Slc1a2 Phka1 Farp1 Gramd1c Myom3 Lins1 Dync2h1 Selenbp1 Skida1 Oat Igsf1 Rxfp2 Dmd Fam228a Abhd3
Ston2 Rasa2 Clu Mroh7 Fjx1 Ncan Vav3 Trim29 Pank1 Lrrc8a Spata3 Paqr7 Cldn10 Ppp1r42 Slc1a4 Arhgef4 Pcsk9 Scg3 Fzd8 Fezf2 Aqp9 Sox1 Vangl2 Pcdhga12 Nim1k
Etfa Rfx4 Usp40 Ntrk2 Kmt2c Gpr143 Macf1 Nr2f1 Efhc1 Elovl5 Golga1 Sardh Glycam1 Prdx6 Mras Zbtb41 Slc44a3 Pla2g7 Nat8l Fzd10 Smo Impg2 Hif3a Aldh5a1 Prkd1
Spata17 Dzip1l Sorbs1 Add3 Gabrb1 Tmem53 Pfkm Prss37 Pld2 Nr1d1 Psd2 Dpy19l3 Gjb2 Fam20a Rgma Cd38 Tfap2c Aifm3 Cpt1b Cers1 Cluh Fmn2 Rdh5 Msx2 Tex9
Mccc1 Suox Hrnr Tmprss3 Irag1 Elovl2 Bbs10 Paqr8 Fzd7 Grifin Adora2b Acsbg2 Pou3f3 Pon2 Decr1 Znrf3 Ucp3 Slc7a2 Kcnj16 Nudt12 Gldc Pla2g3 Abr Rgr Elmo2
Tubb2b Akt2 Slc7a10 Dclk2 Fut9 Gpr87 Gja1 Acadvl Acsf2 Cgrrf1 Lrrc52 Lifr Boc Fermt2 Stag3 Fgd6 Foxr2 Il9 Slc25a33 Creb3l4 Gnao1 Acacb Atp4a Avil Enkur
Slc7a11 Cubn Mir208a Fam181b Snorc Bhmt2 Tnnt3 Egf Pygm Nek5 Fzd2 Pipox Ldhb Ccdc60 Myoc Axdnd1 Cnn1 Shpk Tmed8 Aqp4 Fastkd1 Tmem253 Aldh1l1 Chrdl2 Slc2a10
Astn1 Fam167a Nsmf Ubr5 Rftn2 Wnt7a Sox9 Ptpn13 Tulp3 Entpd6 Pacrg Gdf10 Fkbp10 Pcdhga10 Gys1 Abcb9 Scn11a Fam171b Ttc12 Htra1 Rida Paqr6 Lrp4 Fxyd3 Slc25a53
Nrxn1 Cdc42ep4 S1pr1 Prnp Oplah Fxyd1 Arhgef26 Katnal2 Npas3 Slc13a1 Glb1l Chst1 Chpt1 Rfx3 Slc18b1 Lgr4 Tmc1 Trdn Mro Ccdc80 Cplane2 Pard3b Klf15 Mgll Asrgl1
Atl2 Apoc3 Spmip11 Lcat Lhcgr Pcdhgc5 Ntm Ppp2r5a Ccnd2 Palld Ctf1 Igdcc4 Gon4l Ppil6 Mmd2 Parp3 Sesn3 Evc2 Polr3h Slc25a2 Kcnn3 Sack1b Zbtb20 Kyat3 Fam184a
Pax9 Sfxn1 Elp4 Pcdhgb5 Ackr4 Ddhd1 Tcf7l2 Aldoc Mapk4 Gcdh Rnf215 Asap2 Spire1 Abhd10 Smpd2 Cdh20 Malsu1 Sugct Fam187a Prss35 Fgfrl1 Ggnbp1 Nln Tmt1b Agl
Amigo2 Dnah12 Gabbr1 Acsbg1 Tmem51 Pax6 Slc25a48 Sohlh2 Aqp1 Aldh7a1 Kctd14 Myo6 Rhobtb3 Pigs Sall2 Srpx Rcn2 Hes5 Col5a3 Dtna Nek11 Tmem229a Nr2e1 Rnf170 Nphp3
Nr2f2 Bco1 Grin2c Cecr2 Kifc3 Cimap1a Hs3st3b1 Ttyh3 Ptar1 Ltbp1 Nr1h3 Igfbp2 Pcdhga4 Tex11 Plin1 Gpm6a Tfcp2l1 Srebf1 Lrrc9 Fam171a1 Slc25a34 Fgg Kremen1 Igdcc3 Fgfr1
Gramd4 Notch2 Tmprss7 Tm7sf2 Pfkfb2 Slc15a2 Plod2 Slc25a21 Per3 Agpat3 Camk2g Cimap3 Prdm16 Adhfe1 Bmpr1a Itm2c Tgfbr3l Slc39a11 Fads2 Ctnnd2 Pyurf Tmem161b Itsn1 Cdh10 Pdlim4
Timp4 Eva1a Ccdc78 Grhl1 Acbd7 Mims2 Ckb Ak4 Sparcl1 Gabrg1 Capn2 Prrx2 Aox1 Rgn Pitpnc1 Hnf1a Slc22a4 Kcnj10 Spata18 Myh6 Serpine2 Hhipl1 Bcan Trpt1 Lgr6
Wfs1 Grtp1 Grm3 Vgll2 Cpe P4ha3 Firre Wasf3 Ccdc170 Nhsl1 Oaf Dio2 Efcab12 Abhd1 Trps1 Efhb Acox2 Fsbp Ttc16 Nek8 Lipt1 Lgals12 Rfx2 Tpcn1 Amer1
Ngef Prr5 Rrs1 Trak1 Tctn1 Hdhd5 Fam227b Agbl2 Psph Lhx2 Hsd17b6 Slc6a11 Lingo4 Gpam Usp19 Gstm7 Bbs2 Myo10 Chrdl1 Ttll8 Frmpd1 Ptpn9 Efna4 Retsat Acaa2
Map7d3 Heph Gdpd2 Atp1b2 Ddo Naprt Il17d Gli3 Epo Aldh4a1 Rab30 Zfyve21 Ropn1 Sack1a Amt Pla2g5 Daam2 Dhrs11 Tmem164 Hnf4g Fsd2 Itih3 Myh15 Il33 Zbtb7c
Klhl25 Dnai3 Crb1 Sncaip Slc41a1 Slitrk2 Glis3 Plcd4 Bmpr1b Kcng4 Tlcd5 Dennd1a Lix1 Pbx1 Pfkfb1 Slc39a12 Elmod3 Echdc2 Slc25a20 Adcyap1r1 Ppara Cideb Prodh Ednrb Mtmr1
Sdc2 Acss1 Wif1 Slc6a1 Ttyh1 Wdr5b Abcd2 Cox7b2 Pafah2 Adamtsl5 Bbox1 Lfng Dbp Cyp7b1 Pcdhgc3 Ppp1r3d Pgm1 Hoga1 Maob Kcna2 Hsdl2 Ctso Eya1 Repin1 Efemp1
Ugp2 Slc14a1 Dhx35 Lsamp Etv4 Gdf11 Sfxn5 Csl Rassf10 Ptx3 Eno1b Lgi4 Efemp2 Rpe65 Thbs4 Erbb2 Sfrp5 Atp13a4 Enho Rpap2 Acsl6 Gabra2 Tm9sf4 Amot Axl
Cachd1 Tet1 Spry2 Mttp Arsj Dmp1 Plcd1 Igsf11 Mst1 Tnc Lrrc58 Thrsp Phkb Birc7 Tnni3 Pbxip1 Capn9 Papln Nkain4 Spag1 Crb3 Colq Aifm1 Plin5 Ldhd
Fgfbp3 Pcdh10 Ank2 Amigo3 Gadd45g Prom2 Tlcd1 Iqub Snta1 Otx1 Acp6 Fbxo2 Ugt1a5 Slco1c1 Col16a1 Mcur1 Proca1 Nat8f6 Slc13a3 Pln Hs3st3a1 Kcnj13 Ranbp3l Tspan7 Aasdh
Vit Crot Lin52 Dnali1 Ddah1 Sema4b Mboat2 Gli1 Lrrc43 Fndc4 Ndp Clybl Rab34 Abcc12 Hepacam Lpin1 Gpc6 Pcdhga3 Nme9 Ficd Cdh4 Wwc1 Hibch Slc25a35 Dlg5
Slc14a2 Fbxo44 Saxo4 Etnppl Aldh6a1 Ddit4l Cep85l Smox Fmo1 Phgdh Pax4 Tekt1 Cfap100 St6galnac5 Ppp1r3g Slc39a14 Pygb Micall2 Dkk3 Gpr156 Itga7 Cdh2 Trim9 Gprc5d Gpr37l1
Apoe Gpr179 Slc1a3 Mtss2 Nfia Six5

Gene set: Top Astrocyte-Specific Genes In Humans And Mice PMID29892006
Study: PMID:29892006
